Organism: Homo sapiens
Source: Enrichr library LINCS L1000 Chem Pert
Set type: genes differentially expressed after treatment with a drug or compound
Resource: https://clue.io/

Up-regulated or higher (35):
ACSF2 ACTG1 AGL ANK1 APEH ARHGEF10 ARSD ASCL2 ASCL3 BTBD3 CACNB2 CCDC30 CCDC81 CD40 CMAS CNKSR1 COPS7B COPS8 DNAH6 DNAJC22 EYA2 GSAP GTF2F1 ICOS IPO7
KCNA4 KLF3-AS1 KRT31 NALF2 NVL OCEL1 PIGF PIP4K2A PTPN12 RRAGA

Down-regulated or lower (49):
PPID, ATP6V0C, ATXN7L1, CNPPD1, CYP3A43, WNT7A, APAF1, ITSN1, SMYD3, ABCD3, SPR, F7, APRT, DNAH9, ZNF787, SPATA6, CBX8, ZSWIM1, BMP7, EN1, FMO2, ARMH3, WSB2, ZNF783, DNAH3,
FUT9, ARTN, ZWINT, CPNE6, DUSP1, ZNHIT2, ZSCAN5A, ZNHIT6, ZWILCH, ARHGAP35, ZNF79, ZXDB, KNG1, C8A, FAM234B, DYNLL1, ZNF821, GPR85, ZNHIT3, ARHGAP33, ZSCAN2, GABRP, CSGALNACT2, ZSCAN18

Gene set: CPC007 HA1E 24H-BRD-K16947188-10.0
